# Valdecoxib-21 mg/kg in CMC-Rat-Heart-5d

Organism: Rattus norvegicus
Source: Enrichr library DrugMatrix
Set type: genes differentially expressed in rat or human cells and tissues after a compound
Resource: https://ntp.niehs.nih.gov/drugmatrix/

Up-regulated or higher (301):
Camk2g Arl6ip5 Gapvd1 Zbtb7a Rtn4 Popdc2 Dcn Cdk19 P4hb Cdh13 Mtmr9 Scn7a Lrp6 Atp5f1c Vps25 Plpp3 Ppp2r1b Tacr1 Lman1 Wdr37 Slc7a9 Nr1d2 Atp5mc1 Camk2n1 Msi2
Rock2 Nedd4 Sdhb Psma1 Sod1 Mtch2 Hspa4 Gatad2b Fmc1 Paics PMF31 Foxa3 Mrpl45 Ybx3 Lix1l Echs1 Ddx6 Ndufaf8 Ddx24 Ndufa3 Atp2b1 Pafah1b1 Cd1d1 Slc25a20 Lmod2
Ak3 Cycs Itm2c Cul3 Apln Cbx6 Wls Kmt5c Adamtsl4 Anp32a Thada Pcmtd1 Zfand6 Hddc3 Eif3a Cpd Rai14 Bmpr1a Stx7 Tns1 Decr1 Atp6v1c1 Nr0b2 Kmt2b Tmem134
Nlgn2 Tmod1 Mtdh Cipc Hand1 Tmem147 Ndufb5 Copz1 Nf1 Txlnb Arl1 Phospho1 Ndufs2 Ehd4 Igfbp5 Pdlim5 Rbbp7 Creg1 Acat1 Cdv3l1 Pcmtd2 Magt1 Pth2r Ptpn3 Tagln
Capn15 Eef1b2 Usp2 Cpne3 Ldb3 Hip1 Sdhd Pts Psmd4 Ppp1r18 Mxd4 Tpm2 Ckm Psmd2 Slc25a4 Coq9 Ndufa5 Aoc3 Trak1 Homer2 Baat Bhlhe41 Pxmp2 Bri3 Tob2
Mylk3 Abcc1 Klf6 Ttn Src Inha Gbe1 Ybx1 Map3k12 Hipk2 Rbm25l1 Armc10 Ltbp4 Clcn1 Aph1a Kmt5a Cisd1 Rps8 Atp1b1 Mef2a Cd36 Rabl6 Plpp7 Ndufb7 Kansl2
Spop Hspb7 Mapk8ip1 Cisd2 Cidea Ldhal1 Stat3 Ndufb11 Arhgef12 Gda Fam111a Pln Dst Ghdc Hectd1 Palm2akap2 Fyttd1 Npm1 Pecr Tcea3 Mrpl43 Kmt2e Rhoa Timm8a1 Cox5a
Ppp3ca Rere Pde4dip Ctsd Icam1 Plcg1 Tceal9 Klf9 Ndufv2 Sert1 Rasa1 Cyb5b Atp5mc3 Mrpl18 Macrod1 Tsn Rnf10 Ahdc1 Trappc5 Aldh6a1 Gpcpd1 Cxxc5 Suclg1 Cdc42 Ints13
Slc6a18 Fh Timm17a Ptgr2 Optn Pdia3 Hspa5 Oxr1 Dusp2 Ube2g1 Ccnd2 Csde1 Calm3 Fitm2 Cacna2d1 Pcbp1 Park7 Wbp2 Cavin1 Acsl1 Nfib Tmem256 Gnao1 Vdac2 Cul5
Ube2b Mrps5 Pxmp4 Itgb1 Maf Tmem50b Hspe1 Chst10 Ddit4l Ptgis Sertad2 Psma4 Pitpnb Add3 Efnb3 Rpl23 Etfb Fth1 Fam162a Aifm1 Ccnt2 Bckdhb Adsl Dusp7 Eml2
Atp5mf Herpud1 Papola Myl3 Isg20l1 Vapb Bach1 Pfdn1 S100b LOC100910558 Qki Hddc2 Cox17 Pfkm Atp5f1a Rpsa Timp2 Cyp51 Pum1 Galnt2 Adora3 Hacd2 Desi2 Klf7 Chrna1
Zeb1 Irf2bpl Glod5 Nexn Pgap6 Uqcrh Swi5 Mrfap1 Tcf4 LOC100125365 Yme1l1 Myadml2 Actn2 Jade1 Pmpca Banf1 Rpl39 Rnf166 Col5a1 Lamp2 Fhl2 Rtl8a Uqcc2 Hmga2 Srrm2
Tsc22d4

Down-regulated or lower (299):
Abra, Acaa2, Acadm, Acads, Acta1, Adamts1, Adprhl1, Agrn, Akr1a1, Akr1b1, Akt1, Alas1, Ankrd10, Anxa1, Anxa5, Ap1s2, Ap2m1, Apoo, Arap1, Arhgap21, Arid2, Arl2bp, Atf3, Atp5mc2, Atp5pb,
Atp5po, Babam2, Baiap2, Bmal1, Bola3, Btbd1, Btf3, Btg2, C13h1orf115, C1h19orf81, C1qa, C1qb, C1qbp, Calm2, Cav1, Ccdc141, Ccdc80, Ccl5, Ccl6, Ccn2, Ccng1, Cd74, Cdkn1a, Cebpd, Churc1,
Clk4, Clns1a, Clpx, Clu, Clybl, Col4a1, Col4a5, Col5a3, Col6a3, Cops4, Cops9, Coq3, Cox14, Cox18, Cox6a2, Cox7a2l, Cox7b, Cox8b, Cpt1b, Cpt2, Crat, Cryab, Cs, Csrp3, Ctbp1,
Dab2ip, Ddc, Dennd5a, Depp1, Dnaaf9, Dnajc15, Dnlz, Dnpep, Dock9, Dot1l, Dpp4, Dpp7, Dsp, Egln1, Egln3, Ehd2, Eif4a1, Eln, Enc1, Esam, Fabp4, Fbxw5, Fhl1, Fos, Fundc1,
G0s2, Gadd45a, Glul, Golga7, Gpc1, Gpx3, Grpel1, Hadh, Hadhb, Hcfc1r1, Hhatl, Hipk1, Hk1, Hopx, Hprt1, Hrc, Hsbp1, Hspa8, Hspb6, Hspb8, Htra1, Htra3, Ibsp, Icam2, Id1,
Id3, Idh3g, Ifngr1, Il2rg, Immt, Inpp5a, Irf7, Isca1, Ivd, Ivns1abp, Kank1, Kdelr2, Kgd4, Lage3, Lamb2, Lamp1, Lamtor1, Laptm4b, Ldha, Ldhb, Lmcd1, LOC100910973, LOC120101643, LOC685548, Ltap1,
Maf1, Maged2, Man1c1, Manf, Map4k2, Marchf6, Mast4, Mavs, Mcrip2, Mdh1, Mdh2, Mfge8, Mgp, Miga2, Mlycd, Mpc1, Mrpl15, Mrpl17, Mrpl28, Mrps23, Mrps24, Mrps33, Mrps7, Msrb1, Mybpc3,
Myh9, Ndufa10l1, Ndufb10, Ndufb8, Ndufs7, Nek7, Nfe2l1, Nme2, Nomo1, Npc2, Obscn, Pabir1, Pan3, Pdk1, Pdk4, Pdlim3, Pfdn5, Pgam1, Phb2, Pkdcc, Pklr, Pkp2, Plat, Plpbp, Pmp22,
Pnpla2, Pnrc1, Ppfibp1, Ppif, Ppp1cb, Ppp1cc, Ppp1r3c, Ppp2ca, Prdx1, Prdx2, Prr13, Psma6, Psmd3, Ptcd3, Rack1, Rbm39, Rbpms, Rd3l, Retreg1, Rexo2, Rheb, Rhoc, Rhog, Rhot1, Rmi1,
Rnpep, Rpl10, Rpl10a, Rps10, Rps11, Rps15, Rps17, Rps19, Rps6, Rrad, Rras2, Schip1, Sdcbp, Sdf4, Selenof, Selenop, Shank3, Shisa5, Slain2, Slc12a7, Slc16a1, Slc25a3, Slc48a1, Sltm, Smad5,
Smim7, Sorbs1, Sorbs2, Sparc, Sparcl1, Spink8, Srsf11, Stx17, Sub1, Tagln2, Tarbp2, Tcp11l2, Tgm2, Timp4, Tjp1, Tle5, Tln1, Tmem14c, Tmem222, Tmem38a, Tnfrsf12a, Tnfsf12, Tnni3, Tpd52l1, Tppp3,
Tprg1l, Trappc2l, Tsc22d1, Tspan12, Ttc1, Ttc19, Tuba1b, Txnip, Tyrobp, Uba2, Ucp2, Ugp2, Uqcrc2, Urgcp, Urod, Use1, Vegfa, Vegfb, Wdr13, Xirp1, Xpo7, Ywhah, Zfp36, Zfp36l1
